Gene set: Penfluridol_NCI-H1792
Species: Homo sapiens
Database: Harmonizome dataset Tahoe Therapeutics Tahoe 100M Perturbation Atlas
Description: Penfluridol perturbation in NCI-H1792 cell line (Tahoe Therapeutics)
Set type: drug perturbation
Association: gene-drug perturbation associations by differential expression of gene following drug perturbation
Measurement: gene expression by RNA-seq

Increased expression (100):
- NAMPT (nicotinamide phosphoribosyltransferase)
- FNDC3B (fibronectin type III domain containing 3B)
- SOD2 (superoxide dismutase 2)
- FAM13A (family with sequence similarity 13 member A)
- GRB10 (growth factor receptor bound protein 10)
- ATP13A3 (ATPase 13A3)
- GOLGA4 (golgin A4)
- HSP90AB1 (heat shock protein 90 alpha family class B member 1)
- PCBP2 (poly(rC) binding protein 2)
- TRIO (trio Rho guanine nucleotide exchange factor)
- ABCA1 (ATP binding cassette subfamily A member 1)
- RICTOR (RPTOR independent companion of MTOR complex 2)
- KDM3A (lysine demethylase 3A)
- USP3 (ubiquitin specific peptidase 3)
- CXCL8 (C-X-C motif chemokine ligand 8)
- SPAG9 (sperm associated antigen 9)
- UBR5 (ubiquitin protein ligase E3 component n-recognin 5)
- HSPA5 (heat shock protein family A (Hsp70) member 5)
- WAC (WW domain containing adaptor with coiled-coil)
- RAB8B (RAB8B, member RAS oncogene family)
- ZFAND3 (zinc finger AN1-type containing 3)
- UBA6 (ubiquitin like modifier activating enzyme 6)
- EEF1A1 (eukaryotic translation elongation factor 1 alpha 1)
- NEDD4L (NEDD4 like E3 ubiquitin protein ligase)
- RNF145 (ring finger protein 145)
- NAV2 (neuron navigator 2)
- QKI (QKI, KH domain containing RNA binding)
- PPP2R2A (protein phosphatase 2 regulatory subunit Balpha)
- HELZ (helicase with zinc finger)
- NGLY1 (N-glycanase 1)
- RBPJ (recombination signal binding protein for immunoglobulin kappa J region)
- CDC73 (cell division cycle 73)
- FMNL2 (formin like 2)
- NBAS (NBAS subunit of NRZ tethering complex)
- ANKRD11 (ankyrin repeat domain 11)
- SIK3 (SIK family kinase 3)
- HIVEP2 (HIVEP zinc finger 2)
- FHIP1A (FHF complex subunit HOOK interacting protein 1A)
- LRRFIP2 (LRR binding FLII interacting protein 2)
- MARCHF6 (membrane associated ring-CH-type finger 6)
- KMT2C (lysine methyltransferase 2C)
- PARD3 (par-3 family cell polarity regulator)
- HNRNPA1 (heterogeneous nuclear ribonucleoprotein A1)
- PIAS2 (protein inhibitor of activated STAT 2)
- ZNF292 (zinc finger protein 292)
- NPM1 (nucleophosmin 1)
- COG5 (component of oligomeric golgi complex 5)
- MAP4K4 (mitogen-activated protein kinase kinase kinase kinase 4)
- PDK3 (pyruvate dehydrogenase kinase 3)
- MEF2A (myocyte enhancer factor 2A)
- CCNY (cyclin Y)
- ELL2 (elongation factor for RNA polymerase II 2)
- PARP8 (poly(ADP-ribose) polymerase family member 8)
- PSMD14 (proteasome 26S subunit, non-ATPase 14)
- RUNX2 (RUNX family transcription factor 2)
- MATR3 (matrin 3)
- ERO1A (endoplasmic reticulum oxidoreductase 1 alpha)
- FXR1 (FMR1 autosomal homolog 1)
- APP (amyloid beta precursor protein)
- STRN3 (striatin 3)
- TNIP1 (TNFAIP3 interacting protein 1)
- MYH9 (myosin heavy chain 9)
- ARHGAP32 (Rho GTPase activating protein 32)
- NCKAP1 (NCK associated protein 1)
- NUP58 (nucleoporin 58)
- DHX15 (DEAH-box helicase 15)
- ITPR1 (inositol 1,4,5-trisphosphate receptor type 1)
- RBM39 (RNA binding motif protein 39)
- HNRNPU (heterogeneous nuclear ribonucleoprotein U)
- RAB18 (RAB18, member RAS oncogene family)
- MLLT10 (MLLT10 histone lysine methyltransferase DOT1L cofactor)
- DYRK1A (dual specificity tyrosine phosphorylation regulated kinase 1A)
- TOP2B (DNA topoisomerase II beta)
- OGA (O-GlcNAcase)
- ZEB1 (zinc finger E-box binding homeobox 1)
- PID1 (phosphotyrosine interaction domain containing 1)
- PTPRJ (protein tyrosine phosphatase receptor type J)
- ITCH (itchy E3 ubiquitin protein ligase)
- RBM33 (RNA binding motif protein 33)
- SUCO (SUN domain containing ossification factor)
- COPA (coat protein complex I subunit alpha)
- SEC23A (SEC23 homolog A, COPII component)
- B4GALT5 (beta-1,4-galactosyltransferase 5)
- RIOK3 (RIO kinase 3)
- KDM6A (lysine demethylase 6A)
- BHLHE40 (basic helix-loop-helix family member e40)
- GPC6 (glypican 6)
- ARL8B (ARF like GTPase 8B)
- JMJD1C (jumonji domain containing 1C)
- MKLN1 (muskelin 1)
- PPP1R15B (protein phosphatase 1 regulatory subunit 15B)
- BTAF1 (B-TFIID TATA-box binding protein associated factor 1)
- SLTM (SAFB like transcription modulator)
- SETD5 (SET domain containing 5)
- YEATS2 (YEATS domain containing 2)
- AHR (aryl hydrocarbon receptor)
- KLF7 (KLF transcription factor 7)
- PTBP2 (polypyrimidine tract binding protein 2)
- ADAM17 (ADAM metallopeptidase domain 17)
- CNOT4 (CCR4-NOT transcription complex subunit 4)

Decreased expression (100):
- GAPDH (glyceraldehyde-3-phosphate dehydrogenase)
- VIM (vimentin)
- TMSB10 (thymosin beta 10)
- MT2A (metallothionein 2A)
- FTL (ferritin light chain)
- FN1 (fibronectin 1)
- PITPNC1 (phosphatidylinositol transfer protein cytoplasmic 1)
- RPLP1 (ribosomal protein lateral stalk subunit P1)
- EGR1 (early growth response 1)
- AKAP12 (A-kinase anchoring protein 12)
- MARCKS (myristoylated alanine rich protein kinase C substrate)
- RPS19 (ribosomal protein S19)
- LOX (lysyl oxidase)
- HSP90B1 (heat shock protein 90 beta family member 1)
- SERPINE1 (serpin family E member 1)
- RPL35A (ribosomal protein L35a)
- P4HB (prolyl 4-hydroxylase subunit beta)
- OSMR (oncostatin M receptor)
- CD55 (CD55 molecule (Cromer blood group))
- EFNA5 (ephrin A5)
- RPL32 (ribosomal protein L32)
- GLCCI1 (glucocorticoid induced 1)
- COXFA4L3 (cytochrome c oxidase associated subunit FA4L3)
- CD44 (CD44 molecule (IN blood group))
- IER3 (immediate early response 3)
- RPS21 (ribosomal protein S21)
- NCOA7 (nuclear receptor coactivator 7)
- RPS8 (ribosomal protein S8)
- MYC (MYC proto-oncogene, bHLH transcription factor)
- HMGA1 (high mobility group AT-hook 1)
- HMGA2 (high mobility group AT-hook 2)
- RPL34 (ribosomal protein L34)
- RPLP2 (ribosomal protein lateral stalk subunit P2)
- S100A10 (S100 calcium binding protein A10)
- IMMP2L (inner mitochondrial membrane peptidase subunit 2)
- IFI6 (interferon alpha inducible protein 6)
- RPS29 (ribosomal protein S29)
- RPL36 (ribosomal protein L36)
- TIMP1 (TIMP metallopeptidase inhibitor 1)
- RPL28 (ribosomal protein L28)
- LRRFIP1 (LRR binding FLII interacting protein 1)
- DPYD (dihydropyrimidine dehydrogenase)
- RPL31 (ribosomal protein L31)
- HLA-B (major histocompatibility complex, class I, B)
- GFPT2 (glutamine--fructose-6-phosphate transaminase 2)
- PKM (pyruvate kinase M1/2)
- IFITM3 (interferon induced transmembrane protein 3)
- RPS24 (ribosomal protein S24)
- NDRG1 (N-myc downstream regulated 1)
- B2M (beta-2-microglobulin)
- RPS13 (ribosomal protein S13)
- TPT1 (tumor protein, translationally-controlled 1)
- TNNC1 (troponin C1, slow skeletal and cardiac type)
- MAP1B (microtubule associated protein 1B)
- S100A6 (S100 calcium binding protein A6)
- IFI16 (interferon gamma inducible protein 16)
- LGALS1 (galectin 1)
- RPS11 (ribosomal protein S11)
- LOC102724023 (glutamine amidotransferase class 1 domain containing 3B)
- LMAN1 (lectin, mannose binding 1)
- MAGI2 (membrane associated guanylate kinase, WW and PDZ domain containing 2)
- S100A9 (S100 calcium binding protein A9)
- EIF1 (eukaryotic translation initiation factor 1)
- NTN4 (netrin 4)
- PHLDA1 (pleckstrin homology like domain family A member 1)
- VDAC1 (voltage dependent anion channel 1)
- RAD51B (RAD51 paralog B)
- PNRC1 (proline rich nuclear receptor coactivator 1)
- RPL23 (ribosomal protein L23)
- BPTF (bromodomain PHD finger transcription factor)
- RPL19 (ribosomal protein L19)
- IGFBP3 (insulin like growth factor binding protein 3)
- TMEM263 (transmembrane protein 263)
- EMP1 (epithelial membrane protein 1)
- RNF213 (ring finger protein 213)
- RABGEF1 (RAB guanine nucleotide exchange factor 1)
- SDK1 (sidekick cell adhesion molecule 1)
- PFN1 (profilin 1)
- RPS6 (ribosomal protein S6)
- MYADM (myeloid associated differentiation marker)
- CAMK1D (calcium/calmodulin dependent protein kinase ID)
- TGM2 (transglutaminase 2)
- VCL (vinculin)
- EXT1 (exostosin glycosyltransferase 1)
- PDE4D (phosphodiesterase 4D)
- RPS5 (ribosomal protein S5)
- RPL12 (ribosomal protein L12)
- SEC61G (SEC61 translocon subunit gamma)
- AHNAK (AHNAK nucleoprotein)
- EDIL3 (EGF like and discoidin domains 3)
- CCNI (cyclin I)
- CUX1 (cut like homeobox 1)
- LOXL2 (lysyl oxidase like 2)
- MAP1LC3B (microtubule associated protein 1 light chain 3 beta)
- RPS25 (ribosomal protein S25)
- CA12 (carbonic anhydrase 12)
- SAMD9 (sterile alpha motif domain containing 9)
- RPS15 (ribosomal protein S15)
- RPL9 (ribosomal protein L9)
- PHF14 (PHD finger protein 14)
